Organism: Homo sapiens
Source: Harmonizome dataset LINCS L1000 CMAP CRISPR Knockout Consensus Signatures
Set type: gene perturbation
Association: gene-gene associations by differential expression of gene A following perturbation of gene B
Measurement: gene expression by L1000 assay

Increased expression (249):
XIC, LSM5, RRAGA, SMC1A, DNAJA3, SPRED2, SNX7, TENT4A, LAPTM4B, SFTPB, TNS3, CADM1, MAGEA3, CBX1, CXCL10, SRSF1, CMAHP, COPS7A, KIF18B, ENPP1, DAPK1, DPYD, CHN1, FOXM1, PUDP,
MCOLN1, CCNF, UGT2B17, TNS1, MMP2, PAFAH1B1, KIF20A, PLK1, OIP5, GBP1, FGFR1, CXCL13, DCXR, NOTCH2, SRD5A1, C4BPA, YTHDF1, HELLS, PON3, IDO1, TMEM106C, LPCAT1, EPHB2, UGT2B15, PBK,
CDCA3, SIDT2, RXRA, NCOR2, KANK2, PRKAR1A, ADGRF5, TAF4, TWIST1, LUC7L3, ARL4A, INSIG1, CCNB1, SLC20A1, SFTPA2, ANO1, CAV1, EIF1AX, C1QB, ASPM, PFN2, CHEK2, GTSE1, NDUFB6, TARDBP,
MCM5, HOXD1, SNX11, CPB1, PCDH17, FABP1, MAGEA12, RAPGEF5, PHKA2, C1QA, COL4A2, TACC3, CNN3, RERE, CDK13, CDC25B, MAEA, ADH1B, KIF14, CXCL9, EML4, ESPL1, RRS1, DROSHA, HLA-DPA1,
LDB2, HAPLN1, STAT3, TBCD, PRC1, VPS72, WWC3, VWF, EGR2, LUM, FOCAD, FASN, FXYD6, CD93, CCL8, SON, MARCKS, RACGAP1, DICER1, KIF1B, EIF4G1, SKP2, IL13RA2, ID2, CALCA,
SMCO4, DAAM2, PID1, NCOA2, NNMT, MAD2L1, CPB2, CIT, PDE2A, GGH, TPD52, GAB2, TFAP2C, PMP22, RASIP1, DLGAP5, VEZF1, NPC1, USP1, REG3A, PLA1A, ETS2, SIRT3, SPC25, TK1,
PITX2, PXMP2, MRPS30, SRM, RAD54B, KBTBD2, PSRC1, ELN, CD320, ZBED5, SLC38A4, RPA3, CTNNAL1, PRKDC, KIF11, TMEM70, DMBT1, IARS2, PNN, CXCL11, OXCT1, TMPO, SPTSSA, SLC39A6, FIS1,
MYH11, PRDX2, TRIP13, MTHFD1, GRK3, ANKS1A, IL32, NKX2-1, FANCG, UNC13B, E2F8, AVL9, NOTCH2NLA, APLP2, BUB1, TAT, POLA1, PTBP1, PARPBP, DEPDC1, DHX15, ATP5ME, DUSP7, GATA2, PTGIS,
RPL10, JCHAIN, BCHE, EPHA3, MRTFB, SFTPC, PCMTD2, CKS1B, VPS28, ORC1, DDX3X, ST3GAL5, CENPX, CEP55, TTK, PHTF2, TM2D3, ACOT7, MYLK, AIM2, ANP32E, HNRNPD, ARNT2, HIC2, IGF2BP3,
MELK, GSTT2, TERF1, TSC22D1, SLC16A1, ZMIZ1, NCAPD3, OLFM1, DAG1, MSANTD2, HNRNPR, TSPAN13, UGT2B4, COL5A1, FAM13A, FASTKD3, PIAS3, NCAPD2, ARHGEF40, LSM6, MCM3, CENPF, CREBBP, NFIB

Decreased expression (250):
RPS4Y1, LTF, S100P, LCN2, S100A9, S100A8, METRN, CXCL8, EIF1AY, CA12, KDM5D, TCN1, NEBL, TSPAN1, TACSTD2, CRYAB, SERPINB2, DDX3Y, CST1, CXCL5, SSBP2, CSTA, SLPI, IPO13, CXCL1,
S100A7, SAT1, MAL, CTSD, ANXA1, S100A14, CLTB, KRT6A, ATF3, S100A12, HTRA1, IFI27, INHBA, KRT19, CDKN1A, ZNF91, SNCA, KRT13, KRT6B, AKAP8, PERP, YPEL5, DNAJB9, ALDH3A1, INAVA,
KRT15, MUC5AC, PI3, SERPINB5, GRIA2, IFI6, GNAI1, CALB1, PEG3, PLK2, TESC, GJA1, KRT7, RHCG, HMGA1, CNTN1, ECM1, FLRT3, PDZK1IP1, IFIT1, HBD, TGFA, TUBB2A, HSPA2, FAM171A1,
CRIP1, RGCC, GATM, UBE2L6, LYZ, MX1, TPM4, GNAS, VLDLR, FXYD3, ISG20, GABRP, RGS10, CAMP, PSAP, PTP4A1, MVP, SEMA3B, AOC1, RNASET2, GABARAPL1, PLAUR, LAT2, NT5E, SQOR,
LAMB1, GPRC5A, LXN, F2RL1, TFF1, CXCL3, CST4, HERC6, SLC16A4, PHYH, KYNU, PITX3, KRT5, YBX3, MKNK2, DSP, CFB, TNFAIP3, PPP1R15A, GADD45A, CYBA, SH3BGR, ADA, KCNJ15, SLC4A4,
SLC1A1, LHPP, TRIM16, AHNAK2, POU2AF1, NPEPL1, BBOX1, HLA-B, MT1F, G0S2, TUFT1, CAMK2N1, PTGES, GDF15, SCGB2A1, ALDH3B1, JUP, TPD52L1, TSPAN8, TNIP1, DEFB1, PRKCQ, SLC4A1, SERPINB1, GPER1,
RND3, NQO1, ZSCAN18, TPPP3, RNF167, BTG2, NEU1, PIK3CA, KCNJ16, ABLIM1, RELB, LYPD3, PSCA, SP100, FHL1, PLLP, SPRR3, VAMP8, C3, USP9Y, FLNC, PROM1, DLK1, H2AC6, MME,
LPAR1, MUC5B, KLF2, PRG2, CHAC1, SASH3, DSG3, SCGB2A2, GFAP, HEY1, BIN1, KRT23, ZFP36, GPX1, SRPX2, VCAN, ASS1, SLC7A11, GPM6A, PLIN3, AKR1B10, PLBD1, F3, CEACAM8, BCAS1,
ME1, PIK3IP1, GPSM3, LYN, BAMBI, DDX11, CD59, PNMA2, KRT16, COTL1, CHGB, MT1X, AKR1C2, CCN2, CRK, RIOK3, CD37, GALC, ADAMTS1, AQP3, CMPK1, POLDIP2, DES, COBL, ZMAT3,
PPM1H, SPRR1B, MAP1LC3B, ATP1A2, FTH1, PAM, VNN1, SLN, HOPX, BEX4, PTK2B, BPI, PPIF, IRF9, PLCL1, LOXL1, HMOX1, MMP7, GRN, BAX, NID2, ARID4A, CLCA2, ACOX2, PMP2

Set: RAD23B
RAD23 homolog B (S. cerevisiae). The protein encoded by this gene is one of two human homologs of Saccharomyces cerevisiae Rad23, a protein involved in the nucleotide excision repair (NER). This protein was found to be a component of the protein complex that specifically complements the NER defect of xeroderma pigmentosum group C (XP-c) cell extracts in vitro. This protein was also shown to interact with, and elevate the nucleotide excision activity of 3-methyladenine-DNA glycosylase (MPG), which suggested a role in DNA damage recognition in base excision repair. This protein contains an N-terminal ubiquitin-like domain, which was reported to interact with 26S proteasome, and thus this protein may be involved in the ubiquitin mediated proteolytic pathway in cells. Alternative splicing results in multiple transcript variants encoding distinct isoforms. [provided by RefSeq, Sep 2011] (NCBI Entrez Gene Database, 5887)
Link: https://ncbi.nlm.nih.gov/gene/5887
